MON1B
Homo sapiens, Harmonizome dataset CM4AI KOLF21J CRISPRi Gene Perturbation Atlas

MON1 secretory trafficking family member B.  (NCBI Entrez Gene Database, 22879)

Set type: gene perturbation
Association: gene-gene perturbation associations by differential expression of gene A following perturbation of gene B
Measurement: gene expression by RNA-seq

Increased expression (299):
KCNA2, OSR2, HLA-G, FUT3, CLDN16, SPNS2, SLC22A16, FPR1, CBX8, KCNE2, FAM221B, SOWAHB, DMP1, GPRASP3, LY86, PTPN22, ADRB2, TRIM60, CHADL, IL23R, CLEC20A, APOH, IL32, FABP12, TNNI1,
C19orf67, TAS2R1, SSTR5, OPRL1, NANOS2, MGAM2, UGT1A9, NDST4, GPR151, UNC13C, NCF1, SKOR2, PAX7, ADH1A, DRGX, NRROS, GUCY2F, EVPL, SLC22A9, GAD2, KIAA1755, EPHB3, SGCA, CAMK1G, BTBD19,
IGFN1, EYA4, OR9K2, ABCA4, SP5, B3GALT2, GNAT3, GNAT1, TDRD6, LRRC10B, LCN12, AHSG, C8orf74, STOML1, MYO1A, GALR2, ISLR2, LRRC8C-DT, RSU1, HTRA4, MUSTN1, COL3A1, IQCF1, SMPX, TNFSF8,
WNT16, VSIG8, OSTN, RNF183, SELE, CCDC9B, EPCIP, PRRT1B, MDFIC2, H4C12, LHFPL7, GLYATL1B, CFAP107, H2AC1, CABCOCO1, CCDC187, TBXT, ANGPTL8, LTB, SOAT2, WEE2, CFHR4, EDA, RNF17, UPK3A,
AGTR1, PCDHB10, CEMP1, ASB15, NPAP1, IGFL3, FRMD7, ELAVL4, LOC124901449, GPR85, LRRC70, TRIP11, GSC, CCR3, C1QL2, LYLDT1, MSX2, SLPI, CCDC17, IL36G, CYP2A13, NGB, DAPL1, CERKL, UBQLNL,
TNR, S100A14, KCNS1, ADORA3, SPATA31A1, CPSF4L, ANKRD60, CST4, CSTA, ODAM, TFAP2B, TMPPE, FNDC9, CNTF, SMIM17, RGS11, RGS12, SHISA9, SLC38A3, CYSLTR1, LCN9, CTSS, PRSS33, PRSS38, C2CD4A,
PCDHGA2, GPR149, COL17A1, FGR, KISS1, KLK11, ZC3H11D, RSPH10B, PRH2, TIGD3, CAMK2B, TAGAP, TDRD10, F2RL2, TRADD, GPR61, HTR3B, PKDREJ, CPA3, IL9R, ZP1, LRRC38, TMEM45B, DUOXA1, HTR4,
TEX29, C22orf31, SMPD3, CHAT, CHRM1, TTC24, NPY2R, TMEM255A, TMEM156, GALNT5, ZNF648, KCNV1, GSDMA, GPR179, PGM5, MMEL1, GOLGA8T, BPIFC, TTC36, TEX38, CNR2, ZMYND10, OR3A1, CARNS1, TRIM7,
LAMB3, LRRC25, ERVV-1, NOG, FITM2, GAREM1, PGLYRP1, MST1, NPSR1, PGAP2, HAVCR2, HSPB6, CDC14A, ENSA, BOLA2B, FAM217B, REST, SLC30A8, SF1, GPATCH2, NUDT3, ALG6, IRAK4, SEMA4B, IQSEC1,
ZER1, CCDC110, RASSF8, CEP104, CRMP1, LRRC57, PPP2R5D, CLDN20, ACTL10, AGXT2, ATP13A4, MYOM2, ITGA3, IP6K3, CPNE4, MARCHF8, POMK, KTN1, SMARCC2, TFIP11, CLIP3, ZNF714, IL7, DBI, EPHB1,
SULT1C2, RHBG, RTL6, CCDC24, MAP2K3, PTPRN, STARD13, SLC29A2, AMOTL2, DNAJC2, MAD1L1, CTU2, TTC5, TEC, DLGAP2, SLC12A8, SYN1, WSB2, SPTBN4, ETNK1, IL6ST-DT, LIF, COA8, FBLN7, FIMP1,
CMTM8, KLHL25, COL4A1, RARS2, SET, CYTL1, SMARCD3, INAVA, TRAK2, ENTPD2, GALNT11, FGGY, ZNF174, DISP1, TUT4, POU2F2, DEPTOR, TMEM218, LRRCC1, SMURF2, SNX22, LZTFL1, ABAT, TMEM243

Decreased expression (155):
SLC13A5 NHLH1 ZNF221 GABRQ ZNF575 BTBD10 GARIN1B WDR93 ADAT3 CXCR6 PAF1 SHE GJA9 ACE2 LCNL1 PTGDR2 ASCL5 KRTAP13-4 ARHGDIB SLC22A14 TSNAXIP1 ZNF703 ANGPTL6 PTGER2 COL20A1
NSG2 POLR1A GSTZ1 CIMAP1B GLYAT GJA3 USP3 ZEB2 SLC46A3 TCERG1L CD52 LRG1 KLRK1 TTC9B CBLC MUC16 CRB2 H3-7 ITPR3 IGBP1 GSTA4 WDFY1 SERINC3 CEP15 COLQ
PTPRA ZNF628 SYTL2 SPDYE16 SPC25 ATG2B INPP5J TAGLN FOSL2 NAGLU C11orf52 GTF3C4 MFGE8 PSPN DDX47 MANSC4 UBL7 ST3GAL5 VDAC1 AVIL HDAC7 SIRT3 APOB MYO19 VSTM2B
ANKMY1 VPS51 VPS26B MRPS24 HSD17B10 PPP3CC IL27RA MIS18BP1 CAPN11 ANPEP ZNF91 BAHCC1 AKAP3 TMEM204 UGGT2 SGK2 FAM76B ERMAP ARL16 CHST10 CACNG2 TUBA4B PLXDC1 CEL SLCO2A1
ZNF761 CPT1C SNX9 SHROOM1 BCAS1 ABCA2 LZTS1 SH3BGRL3 PLCXD1 ZNF770 KIF11 FA2H SIAH2 PARD6A ISCU SLC16A2 TPRKB AGTRAP HS3ST3A1 CD320 TMEM269 ITSN1 NPAS2 ATP6V1H TMSB4X
HLA-DOA DNAJB5 SON SNX27 RILPL2 TSPAN33 PPARGC1B HMOX1 H2AZ1 UBE2L3 R3HCC1 ZNF410 NDUFA6 PAOX DHX32 FLVCR1 ZNF655 OCIAD2 SIT1 CST6 CERT1 RGS6 HSF5 TAF15 KIF9
SLC12A7 HNRNPH2 FLNB RGP1 SYVN1
